Set: CPC015 SKB 24H-penfluridol-10.0
Species: Homo sapiens
Database: Enrichr library LINCS L1000 Chem Pert
Set type: genes differentially expressed after treatment with a drug or compound
Resource: https://clue.io/

Up-regulated or higher (72):
- ATP11B (ATPase phospholipid transporting 11B (putative))
- ZNF821 (zinc finger protein 821)
- ADCY9 (adenylate cyclase 9)
- KAZN (kazrin, periplakin interacting protein)
- SNHG20 (small nucleolar RNA host gene 20)
- EPN2 (epsin 2)
- AMACR (alpha-methylacyl-CoA racemase)
- AGL (amylo-alpha-1,6-glucosidase and 4-alpha-glucanotransferase)
- JAG1 (jagged canonical Notch ligand 1)
- FXYD5 (FXYD domain containing ion transport regulator 5)
- GYG2 (glycogenin 2)
- SPINK2 (serine peptidase inhibitor Kazal type 2)
- CYP2R1 (cytochrome P450 family 2 subfamily R member 1)
- ASGR1 (asialoglycoprotein receptor 1)
- RPA2 (replication protein A2)
- MACF1 (microtubule actin crosslinking factor 1)
- TANC2 (tetratricopeptide repeat, ankyrin repeat and coiled-coil containing 2)
- GGT1 (gamma-glutamyltransferase 1)
- ZNF83 (zinc finger protein 83)
- PPP1R14B (protein phosphatase 1 regulatory inhibitor subunit 14B)
- IGF1R (insulin like growth factor 1 receptor)
- PLEC (plectin)
- C1orf56 (chromosome 1 open reading frame 56)
- TALDO1 (transaldolase 1)
- ASB6 (ankyrin repeat and SOCS box containing 6)
- ZSWIM1 (zinc finger SWIM-type containing 1)
- GCAT (glycine C-acetyltransferase)
- GRM4 (glutamate metabotropic receptor 4)
- P2RY13 (purinergic receptor P2Y13)
- HFE (homeostatic iron regulator)
- ACOX1 (acyl-CoA oxidase 1)
- GGTLC1 (gamma-glutamyltransferase light chain 1)
- GYS1 (glycogen synthase 1)
- BEST2 (bestrophin 2)
- ATF5 (activating transcription factor 5)
- ITGA7 (integrin subunit alpha 7)
- ATP2A3 (ATPase sarcoplasmic/endoplasmic reticulum Ca2+ transporting 3)
- FGFR2 (fibroblast growth factor receptor 2)
- OXA1L (OXA1L mitochondrial inner membrane insertase)
- ZSCAN5A (zinc finger and SCAN domain containing 5A)
- ASF1B (anti-silencing function 1B histone chaperone)
- IQCH (IQ motif containing H)
- NEMP1 (nuclear envelope integral membrane protein 1)
- SOX11 (SRY-box transcription factor 11)
- HNRNPH2 (heterogeneous nuclear ribonucleoprotein H2)
- GID8 (GID complex subunit 8 homolog)
- GDI2 (GDP dissociation inhibitor 2)
- NUDT7 (nudix hydrolase 7)
- NQO2 (N-ribosyldihydronicotinamide:quinone dehydrogenase 2)
- ANGPT2 (angiopoietin 2)
- DNASE1L2 (deoxyribonuclease 1 like 2)
- ENTPD1 (ectonucleoside triphosphate diphosphohydrolase 1)
- FRS3 (fibroblast growth factor receptor substrate 3)
- PGGT1B (protein geranylgeranyltransferase type I subunit beta)
- KLK13 (kallikrein related peptidase 13)
- CCL25 (C-C motif chemokine ligand 25)
- COQ8A (coenzyme Q8A)
- AKR1C2 (aldo-keto reductase family 1 member C2)
- MPP3 (MAGUK p55 scaffold protein 3)
- ALG8 (ALG8 alpha-1,3-glucosyltransferase)
- C5 (complement C5)
- BAZ2A (bromodomain adjacent to zinc finger domain 2A)
- CLINT1 (clathrin interactor 1)
- ZWILCH (zwilch kinetochore protein)
- APOOL (apolipoprotein O like)
- ASS1 (argininosuccinate synthase 1)
- GAPVD1 (GTPase activating protein and VPS9 domains 1)
- ATP2C1 (ATPase secretory pathway Ca2+ transporting 1)
- VIPAS39 (VPS33B interacting protein, apical-basolateral polarity regulator, spe-39 homolog)
- ADNP (activity dependent neuroprotector homeobox)
- CDHR1 (cadherin related family member 1)
- ABHD2 (abhydrolase domain containing 2, acylglycerol lipase)

Down-regulated or lower (77):
- AKT3 (AKT serine/threonine kinase 3)
- ARID1A (AT-rich interaction domain 1A)
- PTGDR (prostaglandin D2 receptor)
- CD7 (CD7 molecule)
- ADO (2-aminoethanethiol dioxygenase)
- KAT2B (lysine acetyltransferase 2B)
- MCFD2 (multiple coagulation factor deficiency 2, ER cargo receptor complex subunit)
- DPT (dermatopontin)
- RBKS (ribokinase)
- GRIA3 (glutamate ionotropic receptor AMPA type subunit 3)
- NALF2 (NALCN channel auxiliary factor 2)
- CCHCR1 (coiled-coil alpha-helical rod protein 1)
- GAPDH (glyceraldehyde-3-phosphate dehydrogenase)
- CCDC25 (coiled-coil domain containing 25)
- ZNF839 (zinc finger protein 839)
- DNAI2 (dynein axonemal intermediate chain 2)
- MFNG (MFNG O-fucosylpeptide 3-beta-N-acetylglucosaminyltransferase)
- KIF18B (kinesin family member 18B)
- BAIAP3 (BAI1 associated protein 3)
- ZRSR2 (zinc finger CCCH-type, RNA binding motif and serine/arginine rich 2)
- GPX1 (glutathione peroxidase 1)
- ARMCX6 (armadillo repeat containing X-linked 6)
- CDKN2D (cyclin dependent kinase inhibitor 2D)
- PTPRO (protein tyrosine phosphatase receptor type O)
- DYRK1B (dual specificity tyrosine phosphorylation regulated kinase 1B)
- ZNHIT1 (zinc finger HIT-type containing 1)
- WBP1L (WW domain binding protein 1 like)
- CDC5L (cell division cycle 5 like)
- CENPC (centromere protein C)
- KDR (kinase insert domain receptor)
- ATP6V0E1 (ATPase H+ transporting V0 subunit e1)
- ZNF84 (zinc finger protein 84)
- DDB1 (damage specific DNA binding protein 1)
- TESK1 (testis associated actin remodelling kinase 1)
- SCYL3 (SCY1 like pseudokinase 3)
- CDC14A (cell division cycle 14A)
- EML3 (EMAP like 3)
- ZZEF1 (zinc finger ZZ-type and EF-hand domain containing 1)
- POP4 (POP4 ribonuclease P/MRP subunit)
- KEAP1 (kelch like ECH associated protein 1)
- PDE4DIP (phosphodiesterase 4D interacting protein)
- AAK1 (AP2 associated kinase 1)
- RAD51B (RAD51 paralog B)
- ZSCAN12 (zinc finger and SCAN domain containing 12)
- ABCF3 (ATP binding cassette subfamily F member 3)
- GSTM1 (glutathione S-transferase mu 1)
- ATP9A (ATPase phospholipid transporting 9A)
- ATXN10 (ataxin 10)
- H4C4 (H4 clustered histone 4)
- POLR1HASP (POLR1H antisense, pseudogene)
- COL11A2 (collagen type XI alpha 2 chain)
- SHC1 (SHC adaptor protein 1)
- IL27RA (interleukin 27 receptor subunit alpha)
- CDH6 (cadherin 6)
- CHRNG (cholinergic receptor nicotinic gamma subunit)
- GP2 (glycoprotein 2)
- ATP2B1 (ATPase plasma membrane Ca2+ transporting 1)
- EIF4B (eukaryotic translation initiation factor 4B)
- NOSIP (nitric oxide synthase interacting protein)
- RSU1 (Ras suppressor protein 1)
- HADHA (hydroxyacyl-CoA dehydrogenase trifunctional multienzyme complex subunit alpha)
- B9D2 (B9 domain containing 2)
- ZP2 (zona pellucida glycoprotein 2)
- ATXN2 (ataxin 2)
- ZPBP (zona pellucida binding protein)
- ZNRF4 (zinc and ring finger 4)
- FRMPD4 (FERM and PDZ domain containing 4)
- ATAD2 (ATPase family AAA domain containing 2)
- ALDOA (aldolase, fructose-bisphosphate A)
- AURKA (aurora kinase A)
- BECN1 (beclin 1)
- ATF4 (activating transcription factor 4)
- LPCAT4 (lysophosphatidylcholine acyltransferase 4)
- NEU2 (neuraminidase 2)
- DRD1 (dopamine receptor D1)
- DNTTIP2 (deoxynucleotidyltransferase terminal interacting protein 2)
- ITGB4 (integrin subunit beta 4)
